# Methyl aminolevulinate (hydrochloride)_SK-MEL-2

Organism: Homo sapiens
Source: Harmonizome dataset Tahoe Therapeutics Tahoe 100M Perturbation Atlas
Set type: drug perturbation
Association: gene-drug perturbation associations by differential expression of gene following drug perturbation
Measurement: gene expression by RNA-seq

Methyl aminolevulinate (hydrochloride) perturbation in SK-MEL-2 cell line (Tahoe Therapeutics)

Increased expression (100):
- SPARC (secreted protein acidic and cysteine rich)
- PABPC1 (poly(A) binding protein cytoplasmic 1)
- VEGFA (vascular endothelial growth factor A)
- GOLGA4 (golgin A4)
- SOX10 (SRY-box transcription factor 10)
- SREBF2 (sterol regulatory element binding transcription factor 2)
- RPS6 (ribosomal protein S6)
- RAD51B (RAD51 paralog B)
- SERPINA3 (serpin family A member 3)
- SETD5 (SET domain containing 5)
- CHST11 (carbohydrate sulfotransferase 11)
- AKAP12 (A-kinase anchoring protein 12)
- CHD9 (chromodomain helicase DNA binding protein 9)
- CALD1 (caldesmon 1)
- CLEC2D (C-type lectin domain family 2 member D)
- NOTCH2 (notch receptor 2)
- RPS3 (ribosomal protein S3)
- MATR3 (matrin 3)
- PRELID2 (PRELI domain containing 2)
- IGFBP3 (insulin like growth factor binding protein 3)
- SPTBN1 (spectrin beta, non-erythrocytic 1)
- TPM3 (tropomyosin 3)
- CEP250 (centrosomal protein 250)
- GALNT2 (polypeptide N-acetylgalactosaminyltransferase 2)
- MSI2 (musashi RNA binding protein 2)
- SLC39A11 (solute carrier family 39 member 11)
- TOB2 (transducer of ERBB2, 2)
- SRRM2 (serine/arginine repetitive matrix 2)
- MT2A (metallothionein 2A)
- NPM1 (nucleophosmin 1)
- MSN (moesin)
- NGLY1 (N-glycanase 1)
- TRIM33 (tripartite motif containing 33)
- IGFN1 (immunoglobulin like and fibronectin type III domain containing 1)
- FTH1 (ferritin heavy chain 1)
- B2M (beta-2-microglobulin)
- P4HB (prolyl 4-hydroxylase subunit beta)
- CTNNA2 (catenin alpha 2)
- TAF15 (TATA-box binding protein associated factor 15)
- EIF4G1 (eukaryotic translation initiation factor 4 gamma 1)
- NFE2L1 (NFE2 like bZIP transcription factor 1)
- PPFIBP1 (PPFIB scaffold protein 1)
- CLIP4 (CAP-Gly domain containing linker protein family member 4)
- HSP90B1 (heat shock protein 90 beta family member 1)
- CDH13 (cadherin 13)
- CTTN (cortactin)
- SH3PXD2A (SH3 and PX domains 2A)
- PPFIA1 (PPFI scaffold protein A1)
- DIAPH1 (diaphanous related formin 1)
- TRIM44 (TRIM family member 44)
- SET (SET nuclear proto-oncogene)
- RABGEF1 (RAB guanine nucleotide exchange factor 1)
- CNIH3 (cornichon family AMPA receptor auxiliary protein 3)
- WWOX (WW domain containing oxidoreductase)
- ZMIZ1 (zinc finger MIZ-type containing 1)
- RBM25 (RNA binding motif protein 25)
- RNF145 (ring finger protein 145)
- CABIN1 (calcineurin binding protein 1)
- ZC3H7B (zinc finger CCCH-type containing 7B)
- KTN1 (kinectin 1)
- TENM3 (teneurin transmembrane protein 3)
- BHLHE40 (basic helix-loop-helix family member e40)
- TNS1 (tensin 1)
- EFNA5 (ephrin A5)
- CSTPP1 (centriolar satellite-associated tubulin polyglutamylase complex regulator 1)
- LRBA (LPS responsive beige-like anchor protein)
- BNIP3L (BCL2 interacting protein 3 like)
- AKAP9 (A-kinase anchoring protein 9)
- SLC7A5 (solute carrier family 7 member 5)
- POM121C (POM121 transmembrane nucleoporin C)
- RPL35A (ribosomal protein L35a)
- NKTR (natural killer cell triggering receptor)
- MYH9 (myosin heavy chain 9)
- VMP1 (vacuole membrane protein 1)
- HDAC4 (histone deacetylase 4)
- PRKAR1A (protein kinase cAMP-dependent type I regulatory subunit alpha)
- CYB5R3 (cytochrome b5 reductase 3)
- RPS17 (ribosomal protein S17)
- DSTN (destrin, actin depolymerizing factor)
- CDK19 (cyclin dependent kinase 19)
- MFSD12 (major facilitator superfamily domain containing 12)
- RERE (arginine-glutamic acid dipeptide repeats)
- UACA (uveal autoantigen with coiled-coil domains and ankyrin repeats)
- ITCH (itchy E3 ubiquitin protein ligase)
- TCOF1 (treacle ribosome biogenesis factor 1)
- FAM219A (family with sequence similarity 219 member A)
- EPB41L2 (erythrocyte membrane protein band 4.1 like 2)
- PDE4D (phosphodiesterase 4D)
- ESYT2 (extended synaptotagmin 2)
- POTEF (POTE ankyrin domain family member F)
- FAM13A (family with sequence similarity 13 member A)
- OR51B5 (olfactory receptor family 51 subfamily B member 5)
- LEF1 (lymphoid enhancer binding factor 1)
- MYL6 (myosin light chain 6)
- ANKRD36 (ankyrin repeat domain 36)
- HPCAL1 (hippocalcin like 1)
- YEATS2 (YEATS domain containing 2)
- RHOA (ras homolog family member A)
- COPA (coat protein complex I subunit alpha)
- AUTS2 (activator of transcription and developmental regulator AUTS2)

Decreased expression (100):
HSPA5 GAPDH FMN1 NRG3 PGK1 HNRNPA2B1 RUNX1 GBE1 CXCL8 CCND1 FRMD5 DCBLD2 ICAM1 ABL2 MAP4 IFI16 NDRG1 VDAC1 NAMPT TBL1XR1 TM4SF1 TMTC2 TNNC1 MARCHF1 SQSTM1
SPAG9 RAB7A HSP90AA1 MTHFD1L TXNRD1 TSC22D2 TMSB10 NEDD4L ANKRD28 IL1RAPL1 ZBTB38 RASAL2 SIPA1L1 LDHA TFRC SCD TKT HNRNPU HDAC9 ST13 ARL6IP1 IMMP2L RYBP IGF1R RPL38
ELL2 AFF4 RPL4 ARID1B RHOBTB3 FILIP1 RPS24 LOC112694756 TULP4 AHNAK NAV2 CALM2 DIAPH2 ARPC2 ACTG1 SOX6 CLTC COG5 ZSWIM6 RHEB MAML3 RPL34 DDX5 CDK6 ACTN4
TNPO1 SOD2 EMP1 NAP1L4 CPEB4 ZNF207 PLCB4 MAPK8 HSP90AB1 BRIP1 OXSR1 NFKB1 IL1RAP FOXO3 PCNX1 FRMD6 ACSL4 RPS6KA3 ANKRD1 YWHAZ RBMS3 ZFAND3 RPS4X IGF2BP2 GPRC5A
